# Combination Menin-Mll1 Inhibition Flt3 GSE149049 2

Organism: Homo sapiens
Source: Enrichr library RNAseq Automatic GEO Signatures Human
Set type: genes differentially expressed between conditions of a GEO RNA-seq study

Up-regulated or higher (250):
ARID5B, PLEKHG3, HMGN2, CCL4L2, CHST12, ESPL1, ASF1B, CAT, KIFC1, CPNE2, DYSF, ADAMTS1, CD33, LPCAT2, GBA1, LST1, EPX, ADAMTS7, FOS, SPECC1L-ADORA2A, MUM1, HMGB2, PINK1, SCG2, MBOAT1,
PRICKLE2, RNPEP, SIGLEC6, SIRPB1, FZD5, ARL4C, TENT5A, NFE2, CENPA, CNKSR3, MT1G, NUDT7, CD93, NCAPD2, SHISA2, PRDM8, RET, HK3, GTSE1, ANGPT1, IRS2, SMYD3, WT1, OLIG1, ZNF683,
MLC1, APLP2, OAF, GRAMD1B, CD63, CA2, SLC45A3, STOX2, PLB1, BMP8B, CLSPN, MICAL2, ACRBP, DYNC1I1, ANXA8, POLR1F, TIMELESS, MCM4, NFATC2, STING1, TPSB2, PRG2, TRAC, GINS2, NMNAT3,
CDKN2C, CEBPE, P2RY2, ABTB2, TROAP, ELF4, CX3CR1, PTGER2, GPR68, ZMYND8, MT1E, DAPP1, RP5-1052I5.2, ITGA4, ZC3H12D, ADCY9, PTTG1, PRSS12, CITED2, IQSEC3, FZD7, TTC7A, ZNF438, CD84, REXO1L1P,
IL6R, NCOA4, RNASE2, BAHCC1, CCNF, HP, MT1X, CXCR2, ARSB, ABCA1, LOXHD1, ECM1, CYBB, DHFR, SLC6A13, DZANK1, KCNE3, TRERF1, MPO, MKI67, DUSP6, ELANE, CLSTN2, E2F8, CENPM,
EPHB6, CES1, NHSL2, SLA, RHEX, PLXNB1, TPSD1, CENPF, TMTC2, KIF20A, TLR4, HOMER3, IKZF1, SPC24, GIMAP6, CXCR3, HMGB3, LMO4, ANPEP, AMPD3, TAB1, TACC3, NREP, MT2A, E2F2,
ZWINT, CCNA1, ATP6V1C2, GFI1, TST, IGFBP7, FOXA1, PLXND1, E2F7, KLHDC7B, MAP3K1, H2AX, ADGRE4P, WNT7B, CSRP3, IPCEF1, BEGAIN, NOG, ARL11, LEO1, LRRC20, TDRD7, MADD, CDKN3, SMARCA2,
RAB7B, SERPINB10, TRDC, STAR, PRC1, GPR55, IGSF1, BCL7A, CEBPD, TBC1D8, RELL1, PDLIM2, RASGRP4, AC069368.3, PBXIP1, NUSAP1, FCGR1A, THBD, CALR, RGS18, BTBD8, HMMR, LYZ, MCM5, MT1F,
PHACTR3, JARID2, CCL3L3, AGTRAP, CDC20, GABRA4, ENC1, ZFP36L2, FUCA1, PTPRN2, REXO1L6P, SLC35F1, C3AR1, ADI1, PAQR4, ANLN, AZU1, LILRA2, GPR183, OSBPL5, DGKG, TMEM164, MCM3, JUP, CCL23,
CENPU, CNR2, HJURP, GDF11, GATA2, ALS2, IRX3, CIT, NACC2, SYNPO2, BPI, BCL6, P2RY8, TSHZ1, APOBEC3B, CST3, GRAP, ORAI3, PLK1, TNF, DENND1B, FILIP1L, HAL, PITPNC1, ZNF804A

Down-regulated or lower (250):
PIM1, RHOBTB3, ALDH1A3, SKIL, GPR35, IL21R, KCNN4, ARRDC4, VLDLR, LINC02693, CCR2, RPL22L1, TMEM64, CD80, HLA-DRA, OPN3, RBM47, HEG1, SLC39A14, KCTD15, WARS1, JAG1, FOXO3B, NARS1, AGT,
PSPH, GPT2, PPARG, SLC3A2, PSAT1, SLC44A1, LSP1, PLXDC2, GRB10, CLIP2, PHKA1, PCK2, TES, PVR, ZDHHC14, SLC7A2, TIMM44, CEBPB, SMIM3, KSR1, EGR3, ZNF286B, KCNG1, TRIM16, ZBED3,
ZNF286A, EPB41L1, SRPK3, SESN2, KREMEN1, DLL1, TMEM217, CHAC1, ISL2, ICOSLG, OGFRL1, BCL2L11, ADM2, DHRS3, DKK2, NRBP2, PPARD, GALM, CGAS, CD180, APOL6, STON1-GTF2A1L, AK4, SIAH2, COL27A1,
DPYD, DNASE2, CTSH, SLC1A5, SPATA13, TRPV3, PELI3, SLC6A9, SPIB, ARHGAP31, ENPP2, RHBDL3, ASS1, SLC7A5, HK2, FBXW10B, PPP1R16B, LRATD2, CSF1, CAMKK1, APOL4, CTNS, SH2B3, TTC39B, TMEM268,
MTHFD2, GGT5, FAM43A, BANK1, JUND, TARS1, DDIT4, CEACAM21, SLC2A3, CDC42EP1, EDEM1, RGS16, SLC7A1, OCSTAMP, CARS1, CBX6, PTP4A3, ARID3B, IL2RA, STON1, PYCR1, TREML2, ATP10A, TOX, ICAM1,
JDP2, VASH1, ANK2, BHLHE40, SPATC1L, KCNMA1, VEGFA, ICAM5, TUBE1, HIVEP3, WSB2, TBC1D4, RFTN1, RPS6KA2, TSC22D3, ASNS, PMP22, ULBP1, TRIM22, MTHFD1L, SLC2A5, XBP1, DENND11, MAN1A1, JAG2,
PLD6, PHGDH, ATF3, GARS1, HOMER1, INHBA, MAT2A, HLA-DRB3, TGM2, CD38, MYBPH, RGS1, CBS, LPO, PTGIS, PAK3, MAP1A, ARRB1, MAK16, IL15RA, S1PR2, ARPC5L, VAT1L, TRPV1, CTH,
JPH2, IFIT2, RRAD, BCAT1, SOCS2, PROB1, SARS1, ANKEF1, HERPUD1, SLCO4C1, CYP27A1, DDN, SOCS1, OSM, ADAMTS14, IARS1, FMNL3, IGFBP2, IFRD1, FYN, PKDCC, IL7R, CAVIN1, PPM1M, KIF21B,
PRNP, ITGA6, ARHGAP44, STC2, CCR6, HLA-DRB1, RNF41, IFIT3, BATF3, FHL1, COL8A2, CCND2, UPP1, COXFA4L2, CCR1, ALDH1L2, PLAU, SLC1A4, HAX1, MPZL1, SPIN4, FCGR2C, NIBAN2, IFI16, ACSM3,
MEX3A, CLIC4, DPYSL2, MARS1, NAB1, TBC1D16, RBM17, SMKR1, PDP2, FLVCR2, SLC7A11, CISH, PDGFA, AARS1, GRPEL2, ZNF664, RP11-495P10.9, NLRP12, CABLES1, ANXA6, FGD2, S100P, TRIB3, PNOC, RPF2

Study: GSE149049
